Gene list: LJP006 HME1 3H-dasatinib-0.12
Species: Homo sapiens
Database: Enrichr library LINCS L1000 Chem Pert
Set type: genes differentially expressed after treatment with a drug or compound
Resource: https://clue.io/

Up-regulated or higher (66):
ABHD2 AFF1 AGL ARL6IP1 BST2 BTG1 CANX CBR3 CCNG1 CD81 CDKN1B CENPE CEP57 CRYM CXCL12 CXCL9 CYP1B1 DDIT4 DEPTOR DPP4 DPYD ETV1 FAM13A FBLN1 GDF15
GLUL GPNMB HBB HOXA5 HOXC6 IFI30 IGFBP2 IGL JADE2 KDM3A LDB2 LMO2 LYZ MAP3K5 MKNK2 MLPH MYCBP2 NFIB NFIL3 PIK3R1 PLAAT3 PLAAT4 PROM1 PTCH1 PTGDS
RAB13 RAP2A RBPMS RGS2 RHOBTB3 RPS27L SLC1A1 STAT1 STOM TM4SF4 TMT1A TPD52L1 TSC22D3 TSPAN13 ZBTB16 ZMYND8

Down-regulated or lower (111):
ABCG1, ACTR2, ADRB2, AHNAK2, ALOX5AP, ANOS1, ARHGAP29, BACH1, BCL2A1, CCL20, CCND1, CD24, CD83, CDC42EP3, CDCA4, CEACAM6, CFB, CHGB, CHI3L2, CHIC2, CHST15, CLIC5, COG5, COL8A2, COL9A3,
COMP, CREB5, CRIP1, CSTA, CXCL1, CXCL3, CXCL8, DKK3, DUSP14, EHD1, ELK3, EREG, ETS1, F3, FBN2, FERMT1, FEZ1, FGFBP1, FOSL1, FST, FXYD3, G0S2, GADD45B, GPRC5A, HCAR3,
ICAM1, IL1A, IL1B, IL1RN, IL6, INA, INHBA, ITGA6, JAG1, JUN, KDM6B, KLF7, KRT23, KRT5, KRT6A, LAMC2, LIF, MAGEA3, MAP2K3, NAMPT, NEBL, NEDD4L, NEFL, NFATC1, NINJ1,
PAN2, PDGFA, PELI1, PI3, PIM1, PLAU, PLAUR, PPIF, PTGS2, PTHLH, PTPRN2, RCAN1, REL, RELB, RETREG1, RGS10, RPS21, RUBCNL, S100A2, SDC4, SERPINA1, SERPINB2, SERPINB7, SFN, SNRPB,
SOD2, TAGLN2, THBS2, TMEM185B, TMEM230, TMEM45A, TNFAIP2, TNFRSF12A, TUFT1, UAP1, WFDC2
